# CPC012 VCAP 24H-t7765-10.0

Organism: Homo sapiens
Source: Enrichr library LINCS L1000 Chem Pert
Set type: genes differentially expressed after treatment with a drug or compound
Resource: https://clue.io/

Up-regulated or higher (84):
ACSF2 ADCY2 ADD3 ADH5 AKT1 ALOX5AP AP3S2 APBA1 ARHGAP35 ASF1A ASRGL1 ATP2B1 ATP8B2 BEX4 BIRC3 BMAL1 C5 CBLL1 CCL25 CD40 CD55 CDC45 CDHR1 CDKN2D CLEC11A
COX7A2 CPA4 CROCC CTF1 CYP2W1 DCAF10 DDR2 DMRT1 DNMT3L DPF2 DPT EDA2R ENSA EPN2 ERLIN1 FAM53B FBN1 FERRY3 GRID2 GRM4 GTSE1 HAX1 HOXB8 HSD17B11 HSPG2
IL22RA1 IL6ST JUN KIF15 LINC03124 MNAT1 MPC2 MVB12B NCAM1 NPEPL1 NQO2 NRTN PCDH7 PKP3 PLXDC1 POLD4 PPP1R14B PRKAG2 RBM15B RFPL2 RGS5 RPA1 RPL18 RRP8 SKIC2
SLC29A1 SNCA STX1A STXBP2 SYNGR3 TCF12 TPM1 UNC93B1 ZWINT

Down-regulated or lower (48):
ADGRE3 AMD1 AMH ANKHD1 ANKRD36BP2 ARL6IP1 ARMC8 ATP6V1D ATP8B4 BCL6 BMP1 C19orf53 CCND2 CDC16 CDC25A CENPC CHMP6 CIB2 CNOT4 CPOX CRYBB1 DLX5 DUSP3 EED ELAC2
EML3 ESRRA FKBP4 FOLH1 FXYD3 GUCY1A2 GZMH H2AC6 HNRNPL IMPG1 MTFR1 MYL9 NR4A2 ODR4 PIP4K2B PRKACA PSMG1 RAD50 TAF1A TARBP1 TGFBR2 TIMM17B TRAM2
